Organism: Mus musculus
Source: Enrichr library Gene Perturbations from GEO
Set type: genes differentially expressed after knockdown, knockout, mutation or overexpression of the named gene
Resource: http://www.ncbi.nlm.nih.gov/geo/

Up-regulated or higher (246):
Lrrtm2, A1bg, Pou5f1, Slc15a2, Tmem169, Gucy2c, Spin4, Fgf1, Gbp7, Or2y15, Nucb2, Or12e13, Gsta3, Ppif, Clec4n, Fgr, Pax3, Oas1c, Slc5a4b, Etnppl, Mmp8, Vpreb3, Gemin4, Tinag, 6030468B19Rik,
Ceacam2, Tex55, Clec4e, Rlbp1, Serpinb12, Rdh7, Gm4871, Muc13, Cd38, Vmn1r58, Bpifa5, Ptger2, Adam3, 2310030G06Rik, Spns3, Or6c8, 1700010H22Rik, Procr, Sprr2a1, Sprr2b, Lmod2, Chsy3, Or4g7, Mela, Slc25a22,
Krtap10-4, Prl, Mmp9, F13a1, Kif21b, Slpi, Mycs, Lrmda, Adam1b, Wwc2, Erdr1x, St6galnac5, Or10ad1c, Or4m1, Oxt, Itga8, Or7g17, Klk1b21, Crmp1, Gda, Acod1, Scimp, Or51a42, Trem1, Ifnab,
Or9m1b, Tcp10a, Ugt2b36, Gjb3, Or5k1b, Mamdc4, Tifab, Tubb2b, Arl5c, Ribc2, Begain, Ceacam18, H2-M10.3, Dpt, Tmem223, Psg28, Il22ra2, Slc7a11, Nqo1, Ssxb3, Serpinb9e, Tas2r135, Mir694, Wnt2, Smcp,
Unc5cl, Mt2, Bex1, Or7e169, Marco, Or2w25, Sema4b, Pde4b, Nt5e, Ahr, 4930470P17Rik, Acy1, Cfap65, Scd1, Spint5, Nectin3, Olfm3, Afap1l2, Nid2, Spopfm2, Lefty2, Krt20, Zfp947, Spic, Or10d4b,
Muc20, Ptgir, Slc40a1, Tmem267, Fxyd2, P2ry13, Pate2, Pdyn, Sel1l3, Colec12, Acp7, Nmrk2, A530064D06RIK, Krabd5, En1, Uox, Dhcr24, Ephb3, Emb, Slc68a2, Ccdc116, Gng8, Hemgn, Slc39a4, Stk40,
H2-M1, Zfp932, Serpinb2, Amer3, OLFR64, Acsbg1, Myzap, Slc44a3, A930017M01Rik, Cpm, D630028G08Rik, Vrtn, Mir153, Vsig4, Ncan, Clca4a, Foxs1, 0610039K10Rik, Cmklr1, Areg, 2810032G03Rik, Ptn, Gpat3, H2-Eb1, Hsd17b7,
Catsperb, Cemip, Or51a6, Zfp112, Msx2, Trim80, Siglecl1, Or51a43, Or9i1, Fdps, Tmem254, Cxcl11, Rcvrn, Tarbp1, Vsx2, Defb8, Rtp2, Hpgd, Or6b2, Fcrlb, Tbc1d23, Plxdc2, Ifitm6, Onecut3, Treml4,
Trim15, Adgrl3, Eif4e1b, Pirt, Popdc3, Naaladl2, Acat2, AY512915, Stfa1, Ifi208, Trpv5, Gm12592, Ifnl2, Mstn, Igf2bp3, Cd4, Gjd2, Or5al7, Cav3, Arid5a, Gm10421, 4930447A16Rik, Fsip2, Il21r, Or8j3,
Ubl4b, Hgsnat, Apol7c, Saa3, Il1b, Ankrd35, Fads2, Kcnj10, Tarm1, Il1r1, Ext1, Polr1b, Gcnt2, Slamf8, Fasn, Ccl5, Spint1, Lsamp, Or7e168, Dao, Mefv

Down-regulated or lower (354):
0610040B10Rik, 1700031F05Rik, 4930560O18Rik, AB010352, Adam1a, Adgra3, Adgre5, Adgrf4, Adra1a, Ahnak2, Akr1c19, Ankrd12, Apol9b, Arhgap29, Arhgap32, Arhgef18, Arr3, Asph, Aspn, AW112010, Axl, Bach2os, Bag3, Batf2, BC023105,
BC147527, Bmpr1a, C9orf72, Cacna1a, Casp1, Catsperz, Cblb, Ccdc148, Cckar, Ccl8, Cd200r2, Cd200r4, Cd59b, Cd5l, Cd69, Cd83, Cfap126, Cfap210, Chic2, Cibar1, Cirbp, Cldn34c1, Clec4b1, Clec9a, Cmah,
Cnn3, Cox11, Cpne8, Creg2, Csf1, Cspg4, Ctse, Cttn, Cxcl9, Cyp2d10, Cyp2j6, Cyp2r1, Cyp4a10, Cysltr2, D030028M11Rik, Dach1, Dcaf17, Defb4, Dis3, Dnase1l3, Dsg1b, Echdc1, Efr3b, Eif1ad6, Enkd1,
Etfbkmt, Etl4, Exog, Eya1, Eya4, F420014N23Rik, F630048H11Rik, Fabp3, Fan1, Fat3, Fbxo48, Fgl2, Flrt2, Flt1, Fmr1nb, Frk, Frmd6, Fsd1l, Gadd45b, Gas5, Gbp11, Gbp4, Gbp8, Gdf15, Gdf3,
Glrx2, Gm10419, GM10850, Gm12185, Gm12238, Gm14461, Gm16498, Gm4787, Gm4832, Gm4841, Gm4884, Gm4952, Gm6787, Gm7609, Gm8267, Gm9920, Gpr21, Gsdmc4, Gspt2, Gstp1, Gzmc, H1f3, H2-Q6, H2-Q8, H2ac8,
H3c15, Hcn1, Hnmt, Htr2b, Hyal1, Ica1, Ifi205, Ifi213, Ifi44, Igha, Ighv1-26, Ighv1-72, Igk-V28, Igkc, Igkv10-96, Igkv4-55, Igkv4-68, Igkv4-80, Igkv6-15, Iigp1, Iigp1b, Iigp1c, Insl6, Itgb3bp, Jchain,
Kcna4, Kcnrg, Kitl, Klhl12, Klhl24, Kynu, Lce1b, Lgsn, Lifr, Lin9, Lipn, LOC100038422, LOC102634490, LOC433053, Lox, Ly6a, Ly6c1, Mamdc2, Map3k9, Mbnl3, Mcoln3, Mcph1, Mir142, Mir15b, Mir17,
Mir18, Mir181a-1, Mir1839, Mir19a, Mir19b-1, Mir20b, Mir222, Mir27b, Mir33, Mir342, Mir499, Mir505, Mir532, Mir701, Mir99a, Mirlet7c-1, Mirlet7d, Mocos, Morc4, Mrgprf, Myo1d, Nanos1, Napsa, Nat1, Nbea,
Nck2, Neo1, Nexn, Nostrin, Nptx1, Nradd, Nrg4, Oasl1, Or10a3m, Or10a4, Or10a49, Or1j15, Or1o2, Or1o4, Or2l13, Or4k39, Or4p7, Or51a39, Or51f1, Or52k2, Or52s1b, Or5ak25, Or5ak4, Or5j3, Or5m12,
Or5p50, Or5p72, Or5v1, Or5v1b, Or6c3b, Or6d15, Or7e170, Or8b9, Or8d6, Or8g18, Or8k22, Or8k38, Or8u10, Or9g4b, Otud1, Pam16, Pcp4l1, Pdcd10, Pde7b, Pdgfc, Phf11a, Phlda3, Phlpp1, Pisd-ps2, Pisd-ps3,
Plaat3, Plk2, Plod2, Plppr1, Plscr1, Plscr4, Pnma3, Ppfibp2, Pramel27, Prelid3a, Prr5l, Ptchd1, Ptpn20, Rab4a, Rbm44, Reps2, Rgs1, Rgs18, Rgs2, Rhox4g, Rida, Zfp36, Rnf144b, Rnf7, Rnu1b6,
Rpl13a, Rragb, Rrs1, Rsad2, Rsph9, Satb2, Scarna8, Scel, Scgb2b27, Sdc2, Sec22a, Sema3c, Senp8, Serpina3f, Serpinb1b, Serpinb6b, Serping1, Aig1, Sfxn4, Sgce, Ska1, Slc24a5, Slc39a10, Slfn1, Sln,
Snord22, Snord32a, Snord33, Snord52, Snord61, Snord68, Snord73b, Snord87, Sp140l1, Spmap1, Stard6, Synb, Tcaf1, Tceal1, Teddm3, Tent5c, Tex19.1, Tfam, Tgtp1, Tm4sf1, Tmem107, Tmem67, Tmem74, Tnfsf10, Treml2,
Trim12a, Try10, Tspan13, Tuba3b, Tube1, Vaultrc5, Vmn1r216, Vmn1r33, Vmn2r129, Vmn2r34, Vmn2r43, Wdpcp, Xcr1, Xrcc5, Zc3h12b, Zfp119b, Zfp322a, Zfp442, Zfp599, Zfp607a, Zfp772, Zfp773, Zfp810, Zfp85, Zfp870,
Zfp874b, Zfp975, Zmym1, Zng1

Gene set: Stat1 Stat1 delta alpha (da), deficient for STAT1 dimer with C-termina mouse GSE48970 sample 1520
Study: GSE48970
